Abiraterone acetate_HEC-1-A
Homo sapiens, Harmonizome dataset Tahoe Therapeutics Tahoe 100M Perturbation Atlas

Abiraterone acetate perturbation in HEC-1-A cell line (Tahoe Therapeutics)

Set type: drug perturbation
Association: gene-drug perturbation associations by differential expression of gene following drug perturbation
Measurement: gene expression by RNA-seq

Increased expression (100):
PLEC, IGFBP3, HLA-C, FLNA, MT2A, PAX8, ANKRD10, ITGA3, BCAR3, SRRM2, AHNAK2, ARHGAP29, EIF4H, HSPA8, RACK1, ITPR3, RASA2, LOC112694756, RPL12, PDIA5, ACTG1, RPL13A, NEK6, CTNNAL1, WDR45B,
CUL4A, HDLBP, RPL27, SEC23A, RASA3, ARHGEF10, TMEM245, CAPN1, PRRC2A, FTH1, ALS2CL, YEATS2, HSPA5, SYT13, HSP90B1, RPS12, FNBP1L, IWS1, YJEFN3, RPL29, HMBOX1, RPL14, PDIA4, VPS54, BNIP3,
SLC33A1, RPL3, PGM3, RPS6KA2, DNAJC25, DAPK1, IRS2, RPL41, TDRD7, GNPDA1, RNF40, PPP2R2C, BLCAP, HNF1B, MARCHF6, SIN3B, CCDC93, RANBP3, RPS4X, CTIF, MZT1, EEIG1, SRP72, BTBD10, EPN2,
NME2, CRAMP1, CDYL, ST6GALNAC5, UBAP2L, ANKRD27, MINK1, HELZ, KLF13, ZNF24, PLK2, RPL34, FLII, UBE2O, MYRIP, CDK5RAP2, SFXN1, SAFB2, CNOT8, SLCO1B3, NDEL1, ADAMTS9, RPS7, CLTB, SBNO2

Decreased expression (100):
- GAPDH (glyceraldehyde-3-phosphate dehydrogenase)
- PKM (pyruvate kinase M1/2)
- HSP90AA1 (heat shock protein 90 alpha family class A member 1)
- PTMA (prothymosin alpha)
- TXNRD1 (thioredoxin reductase 1)
- TMSB10 (thymosin beta 10)
- DCBLD2 (discoidin, CUB and LCCL domain containing 2)
- IMMP2L (inner mitochondrial membrane peptidase subunit 2)
- NUCKS1 (nuclear casein kinase and cyclin dependent kinase substrate 1)
- ASPH (aspartate beta-hydroxylase)
- PABPC1 (poly(A) binding protein cytoplasmic 1)
- RAD51B (RAD51 paralog B)
- ZBTB20 (zinc finger and BTB domain containing 20)
- EGR1 (early growth response 1)
- TBC1D5 (TBC1 domain family member 5)
- YWHAZ (tyrosine 3-monooxygenase/tryptophan 5-monooxygenase activation protein zeta)
- VMP1 (vacuole membrane protein 1)
- HSP90AB1 (heat shock protein 90 alpha family class B member 1)
- PMEPA1 (prostate transmembrane protein, androgen induced 1)
- SSH2 (slingshot protein phosphatase 2)
- ZFP36L1 (ZFP36 like 1 zinc finger CCCH-type)
- BPTF (bromodomain PHD finger transcription factor)
- TBL1XR1 (TBL1X/Y related 1)
- MACROD2 (mono-ADP ribosylhydrolase 2)
- WWOX (WW domain containing oxidoreductase)
- P4HA1 (prolyl 4-hydroxylase subunit alpha 1)
- ENO1 (enolase 1)
- SETD5 (SET domain containing 5)
- CCND1 (cyclin D1)
- TPM4 (tropomyosin 4)
- DARS1 (aspartyl-tRNA synthetase 1)
- SVIL (supervillin)
- VCL (vinculin)
- SKAP2 (src kinase associated phosphoprotein 2)
- MAP4 (microtubule associated protein 4)
- HNRNPU (heterogeneous nuclear ribonucleoprotein U)
- FNDC3B (fibronectin type III domain containing 3B)
- BBX (BBX high mobility group box domain containing)
- SMARCC1 (SWI/SNF related BAF chromatin remodeling complex subunit C1)
- BICD1 (BICD cargo adaptor 1)
- LDHA (lactate dehydrogenase A)
- POTEF (POTE ankyrin domain family member F)
- LPP (LIM domain containing preferred translocation partner in lipoma)
- PCBP2 (poly(rC) binding protein 2)
- HSPD1 (heat shock protein family D (Hsp60) member 1)
- DEK (DEK proto-oncogene)
- DSTN (destrin, actin depolymerizing factor)
- RPS6 (ribosomal protein S6)
- TOP2A (DNA topoisomerase II alpha)
- PSD3 (pleckstrin and Sec7 domain containing 3)
- TPI1 (triosephosphate isomerase 1)
- TAOK1 (TAO kinase 1)
- RBM39 (RNA binding motif protein 39)
- ASH1L (ASH1 like histone lysine methyltransferase)
- PFN1 (profilin 1)
- CBX3 (chromobox 3)
- RHEX (regulator of hemoglobinization and erythroid cell expansion)
- KRT7 (keratin 7)
- CTNNB1 (catenin beta 1)
- APP (amyloid beta precursor protein)
- DIAPH1 (diaphanous related formin 1)
- RNF213 (ring finger protein 213)
- FHIT (fragile histidine triad diadenosine triphosphatase)
- UBE2E2 (ubiquitin conjugating enzyme E2 E2)
- DNAJA1 (DnaJ heat shock protein family (Hsp40) member A1)
- SMC1A (structural maintenance of chromosomes 1A)
- B2M (beta-2-microglobulin)
- EREG (epiregulin)
- ABCC3 (ATP binding cassette subfamily C member 3)
- HNRNPA2B1 (heterogeneous nuclear ribonucleoprotein A2/B1)
- AGAP1 (ArfGAP with GTPase domain, ankyrin repeat and PH domain 1)
- FTL (ferritin light chain)
- USP34 (ubiquitin specific peptidase 34)
- ALCAM (activated leukocyte cell adhesion molecule)
- ATXN1 (ataxin 1)
- DLG1 (discs large MAGUK scaffold protein 1)
- EZR (ezrin)
- SCD (stearoyl-CoA desaturase)
- TUSC3 (tumor suppressor candidate 3)
- LRBA (LPS responsive beige-like anchor protein)
- MACC1 (MET transcriptional regulator MACC1)
- ZFAND3 (zinc finger AN1-type containing 3)
- UACA (uveal autoantigen with coiled-coil domains and ankyrin repeats)
- RBMS3 (RNA binding motif single stranded interacting protein 3)
- EIF1 (eukaryotic translation initiation factor 1)
- EIF5B (eukaryotic translation initiation factor 5B)
- PHIP (PHIP subunit of CUL4-Ring ligase complex)
- ERC1 (ELKS/RAB6-interacting/CAST family member 1)
- SEPTIN7 (septin 7)
- ACTR3 (actin related protein 3)
- SERBP1 (SERPINE1 mRNA binding protein 1)
- SMC4 (structural maintenance of chromosomes 4)
- LAMA4 (laminin subunit alpha 4)
- TPT1 (tumor protein, translationally-controlled 1)
- SMYD3 (SET and MYND domain containing 3)
- EMP1 (epithelial membrane protein 1)
- LOC102724023 (glutamine amidotransferase class 1 domain containing 3B)
- DIAPH3 (diaphanous related formin 3)
- RPL5 (ribosomal protein L5)
- OSBPL10 (oxysterol binding protein like 10)
